Gene set: CPC006 SNGM 6H-perhexiline maleate-10.0
Species: Homo sapiens
Database: Enrichr library LINCS L1000 Chem Pert
Set type: genes differentially expressed after treatment with a drug or compound
Resource: https://clue.io/

Up-regulated or higher (93):
- PPP2R5D (protein phosphatase 2 regulatory subunit B'delta)
- LPGAT1 (lysophosphatidylglycerol acyltransferase 1)
- WASHC3 (WASH complex subunit 3)
- QKI (QKI, KH domain containing RNA binding)
- SMC1A (structural maintenance of chromosomes 1A)
- PHKB (phosphorylase kinase regulatory subunit beta)
- CAPG (capping actin protein, gelsolin like)
- EDEM2 (ER degradation enhancing alpha-mannosidase like protein 2)
- FAM234B (family with sequence similarity 234 member B)
- CTRB2 (chymotrypsinogen B2)
- TNFRSF11B (TNF receptor superfamily member 11b)
- ARID5B (AT-rich interaction domain 5B)
- ADRA2B (adrenoceptor alpha 2B)
- HIC2 (HIC ZBTB transcriptional repressor 2)
- UTP14A (UTP14A small subunit processome component)
- ABCA5 (ATP binding cassette subfamily A member 5)
- TBC1D1 (TBC1 domain family member 1)
- SYDE1 (synapse defective Rho GTPase activating protein 1)
- KIF2A (kinesin family member 2A)
- RAC2 (Rac family small GTPase 2)
- ASMTL (acetylserotonin O-methyltransferase like)
- HEMK1 (HemK methyltransferase 1, mitochondrial release factors N(5)-glutamine)
- ANKRA2 (ankyrin repeat family A member 2)
- ARHGAP33 (Rho GTPase activating protein 33)
- EN1 (engrailed homeobox 1)
- PTPN21 (protein tyrosine phosphatase non-receptor type 21)
- PTK2B (protein tyrosine kinase 2 beta)
- NR2F6 (nuclear receptor subfamily 2 group F member 6)
- ADAMTS7 (ADAM metallopeptidase with thrombospondin type 1 motif 7)
- ATP6V0E1 (ATPase H+ transporting V0 subunit e1)
- AMDHD2 (amidohydrolase domain containing 2)
- ART1 (ADP-ribosyltransferase 1)
- NALF1 (NALCN channel auxiliary factor 1)
- FAIM (Fas apoptotic inhibitory molecule)
- AGO2 (argonaute RISC catalytic component 2)
- HAVCR1 (hepatitis A virus cellular receptor 1)
- HAUS5 (HAUS augmin like complex subunit 5)
- SFRP1 (secreted frizzled related protein 1)
- HOMER2 (homer scaffold protein 2)
- CREM (cAMP responsive element modulator)
- CDKN1B (cyclin dependent kinase inhibitor 1B)
- DNMT1 (DNA methyltransferase 1)
- EHD3 (EH domain containing 3)
- FERMT2 (FERM domain containing kindlin 2)
- AAGAB (alpha and gamma adaptin binding protein)
- STK38 (serine/threonine kinase 38)
- APEH (acylaminoacyl-peptide hydrolase)
- HTR1B (5-hydroxytryptamine receptor 1B)
- ARHGAP35 (Rho GTPase activating protein 35)
- NPBWR2 (neuropeptides B and W receptor 2)
- KCNJ5 (potassium inwardly rectifying channel subfamily J member 5)
- SYK (spleen associated tyrosine kinase)
- KAT8 (lysine acetyltransferase 8)
- PTBP2 (polypyrimidine tract binding protein 2)
- TAOK2 (TAO kinase 2)
- MPC2 (mitochondrial pyruvate carrier 2)
- CCHCR1 (coiled-coil alpha-helical rod protein 1)
- IL17RC (interleukin 17 receptor C)
- HNF4G (hepatocyte nuclear factor 4 gamma)
- LAMP2 (lysosome associated membrane protein 2)
- FDFT1 (farnesyl-diphosphate farnesyltransferase 1)
- KLK13 (kallikrein related peptidase 13)
- ATG3 (autophagy related 3)
- RENBP (renin binding protein)
- ESR1 (estrogen receptor 1)
- KLHL27 (kelch like family member 27)
- DTNA (dystrobrevin alpha)
- MPP3 (MAGUK p55 scaffold protein 3)
- ALDOB (aldolase, fructose-bisphosphate B)
- PLA2G2E (phospholipase A2 group IIE)
- SYTL2 (synaptotagmin like 2)
- ITGB3 (integrin subunit beta 3)
- CACNA1I (calcium voltage-gated channel subunit alpha1 I)
- ARPC4 (actin related protein 2/3 complex subunit 4)
- DIMT1 (DIM1 rRNA methyltransferase and ribosome maturation factor)
- UMPS (uridine monophosphate synthetase)
- CCL25 (C-C motif chemokine ligand 25)
- CLDN7 (claudin 7)
- EI24 (EI24 autophagy associated transmembrane protein)
- SMC3 (structural maintenance of chromosomes 3)
- CEBPZ (CCAAT enhancer binding protein zeta)
- LGI1 (leucine rich glioma inactivated 1)
- FAM149B1 (family with sequence similarity 149 member B1)
- MYO10 (myosin X)
- DDX31 (DEAD-box helicase 31)
- ITGB5 (integrin subunit beta 5)
- GRM4 (glutamate metabotropic receptor 4)
- CARMIL1 (capping protein regulator and myosin 1 linker 1)
- SH3BP5 (SH3 domain binding protein 5)
- ADRA2A (adrenoceptor alpha 2A)
- FBXL12 (F-box and leucine rich repeat protein 12)
- ST3GAL6 (ST3 beta-galactoside alpha-2,3-sialyltransferase 6)
- IPPK (inositol-pentakisphosphate 2-kinase)

Down-regulated or lower (115):
- GRB14 (growth factor receptor bound protein 14)
- NUMA1 (nuclear mitotic apparatus protein 1)
- IDH2 (isocitrate dehydrogenase (NADP(+)) 2)
- ZNF91 (zinc finger protein 91)
- TRIB1 (tribbles pseudokinase 1)
- ITCH (itchy E3 ubiquitin protein ligase)
- KIFBP (kinesin family binding protein)
- STAT5B (signal transducer and activator of transcription 5B)
- ARMH3 (armadillo like helical domain containing 3)
- DHRS9 (dehydrogenase/reductase 9)
- COPE (coat protein complex I subunit epsilon)
- DRD1 (dopamine receptor D1)
- BCAT2 (branched chain amino acid transaminase 2)
- LBR (lamin B receptor)
- GLOD4 (glyoxalase domain containing 4)
- OGT (O-linked N-acetylglucosamine (GlcNAc) transferase)
- GRWD1 (glutamate rich WD repeat containing 1)
- DNAJC9 (DnaJ heat shock protein family (Hsp40) member C9)
- PSME1 (proteasome activator subunit 1)
- COL8A1 (collagen type VIII alpha 1 chain)
- ATG4A (autophagy related 4A cysteine peptidase)
- SUGCT (succinyl-CoA:glutarate-CoA transferase)
- PVRIG (PVR related immunoglobulin domain containing)
- ASS1 (argininosuccinate synthase 1)
- RETREG2 (reticulophagy regulator family member 2)
- ADCK2 (aarF domain containing kinase 2)
- KDSR (3-ketodihydrosphingosine reductase)
- CDC42EP1 (CDC42 effector protein 1)
- PTK2B (protein tyrosine kinase 2 beta)
- CYP1A1 (cytochrome P450 family 1 subfamily A member 1)
- DNAJB6 (DnaJ heat shock protein family (Hsp40) member B6)
- DUSP7 (dual specificity phosphatase 7)
- AJAP1 (adherens junctions associated protein 1)
- FIRRM (FIGNL1 interacting regulator of recombination and mitosis)
- DDB2 (damage specific DNA binding protein 2)
- KRT31 (keratin 31)
- CCNC (cyclin C)
- AP3S2 (adaptor related protein complex 3 subunit sigma 2)
- CCDC81 (coiled-coil domain containing 81)
- CCL22 (C-C motif chemokine ligand 22)
- COLEC11 (collectin subfamily member 11)
- CACNA1I (calcium voltage-gated channel subunit alpha1 I)
- DCK (deoxycytidine kinase)
- DTNB (dystrobrevin beta)
- EPRS1 (glutamyl-prolyl-tRNA synthetase 1)
- APOL5 (apolipoprotein L5)
- MBNL1 (muscleblind like splicing regulator 1)
- C14orf93 (chromosome 14 open reading frame 93)
- MYL9 (myosin light chain 9)
- CLN3 (CLN3 lysosomal/endosomal transmembrane protein, battenin)
- GIT2 (GIT ArfGAP 2)
- DPYD (dihydropyrimidine dehydrogenase)
- ZNF83 (zinc finger protein 83)
- UBE3B (ubiquitin protein ligase E3B)
- NFIL3 (nuclear factor, interleukin 3 regulated)
- LINC01565 (long independently transcribed non-coding RNA 1565)
- NTRK2 (neurotrophic receptor tyrosine kinase 2)
- CHCHD7 (coiled-coil-helix-coiled-coil-helix domain containing 7)
- BID (BH3 interacting domain death agonist)
- LHCGR (luteinizing hormone/choriogonadotropin receptor)
- ATP6V0A2 (ATPase H+ transporting V0 subunit a2)
- ZNF821 (zinc finger protein 821)
- PLXNC1 (plexin C1)
- DNAH3 (dynein axonemal heavy chain 3)
- DMD (dystrophin)
- DIAPH1 (diaphanous related formin 1)
- PMAIP1 (phorbol-12-myristate-13-acetate-induced protein 1)
- CDC25A (cell division cycle 25A)
- CBLB (Cbl proto-oncogene B)
- DPT (dermatopontin)
- IQGAP1 (IQ motif containing GTPase activating protein 1)
- FMO2 (flavin containing dimethylaniline monoxygenase 2)
- EPHX2 (epoxide hydrolase 2)
- CALM3 (calmodulin 3)
- COPB2 (coat protein complex I subunit beta 2)
- LMF2 (lipase maturation factor 2)
- TSPAN3 (tetraspanin 3)
- ATP6V1D (ATPase H+ transporting V1 subunit D)
- DICER1 (dicer 1, ribonuclease III)
- TLE1 (TLE family member 1, transcriptional corepressor)
- PSMC6 (proteasome 26S subunit, ATPase 6)
- CAPN3 (calpain 3)
- GRAMD1C (GRAM domain containing 1C)
- CDH6 (cadherin 6)
- ADRB2 (adrenoceptor beta 2)
- TOR1A (torsin family 1 member A)
- CCND1 (cyclin D1)
- CCL18 (C-C motif chemokine ligand 18)
- SPICE1 (spindle and centriole associated protein 1)
- ATP6V0E1 (ATPase H+ transporting V0 subunit e1)
- ZNF862 (zinc finger protein 862)
- CLEC1B (C-type lectin domain family 1 member B)
- HHEX (hematopoietically expressed homeobox)
- C9 (complement C9)
- DHRS2 (dehydrogenase/reductase 2)
- B4GALT3 (beta-1,4-galactosyltransferase 3)
- FXR1 (FMR1 autosomal homolog 1)
- RAB27A (RAB27A, member RAS oncogene family)
- CHKA (choline kinase alpha)
- CNTNAP1 (contactin associated protein 1)
- IER3 (immediate early response 3)
- DAXX (death domain associated protein)
- EPX (eosinophil peroxidase)
- DSCR4 (Down syndrome critical region 4)
- DLGAP1 (DLG associated protein 1)
- MAP3K12 (mitogen-activated protein kinase kinase kinase 12)
- ATN1 (atrophin 1)
- KCND3 (potassium voltage-gated channel subfamily D member 3)
- ZDHHC6 (zDHHC palmitoyltransferase 6)
- KRAS (KRas proto-oncogene, GTPase)
- DECR2 (2,4-dienoyl-CoA reductase 2)
- CDC14B (cell division cycle 14B)
- SIRT5 (sirtuin 5)
- ELAVL4 (ELAV like RNA binding protein 4)
- CD8B (CD8 subunit beta)
